CPC006 HA1E 24H-narciclasine-10.0
Homo sapiens, Enrichr library LINCS L1000 Chem Pert

Set type: genes differentially expressed after treatment with a drug or compound
Resource: https://clue.io/

Up-regulated or higher (224):
ABCA5, ABCA6, ACSM1, ADAP1, ADCYAP1, ALDOC, ALMS1, AMDHD2, AMPH, ANKRD12, ANKRD17, ANKRD6, ANP32A, ANXA11, AOX1, AP1S1, AP2S1, APLNR, APLP1, APOC1, APOE, APOF, ARHGAP26, ARHGEF7, ARPC2,
ARSD, ATP2B1, ATP5F1D, AURKA, BCL11A, BCL2L13, BCL7C, C1orf116, CA4, CALU, CAPG, CASP6, CAV2, CCDC177, CCDC30, CCDC59, CCL25, CCND2, CD4, CDC14B, CDC25C, CDK13, CENPF, CEP76, CERS4,
CHAF1A, CHRM3, CMAS, CNTNAP2, COBL, COL1A1, COPS7B, COPS8, CPB2, CPOX, CRYGB, CSNK1A1, CSTF2T, CTSE, CYP26B1, CYP4A11, CYTH2, DCAF11, DDAH2, DDB2, DDX28, DIPK1A, DLEU1, DMP1, DNAAF2,
DPYSL3, DSN1, DSTNP2, DTNB, DYRK1B, EDA, EED, EGF, EHD2, EI24, ENDOU, ENPP1, EPHX2, EZH2, FAM107A, FAM174C, FBXO24, FOLH1, FOXC2, FRY, FXYD3, FZR1, GALNT2, GAPVD1, GART,
GIN1, GINS2, GINS3, GJA9, GMEB2, GNLY, GOLGB1, GP9, GPR22, GRIN2A, H2BC4, HAB1, HDAC6, HDGFL3, HEMK1, HFE, HLA-DRA, HNF4G, HNRNPA3, HOMER2, HS2ST1, HUNK, HUS1, IL12A, IL16,
IL6ST, ITCH, ITGA8, ITGB5, ITGBL1, ITIH4, ITPR2, KAT8, KAZN, KBTBD2, KCNK1, KDM4A, KDM5B, KHNYN, KIF5C, KLHL26, KLHL35, KMO, KRT16, KRT5, LCN2, LOC145678, LSM14A, MAP2K2, MBNL1,
MED27, MLNR, MPP3, NCR3, NFIB, NOS3, NOX1, NOX4, NPAS1, NPAS2, NPHP4, NPM1, NR0B1, NR0B2, NR1H2, NR3C1, NR4A1, NRF1, NRL, NTRK2, NUP214, OAT, ODR4, OXSR1, P4HA2,
PAFAH1B1, PCBD1, PCK2, PNP, PPFIBP2, PPP1CC, PPP1R10, PPP2R3A, PRAMEF11, PRPSAP2, PURA, PWP1, QKI, RAB3GAP1, RAB3GAP2, RAD50, RASA1, RBMS1, RBPMS, RGS2, SIKE1, SLC17A7, SLC35A1, SOWAHC, SYK,
SYTL2, SZRD1, TAF1A, TAF4, TAF6, TAF7, TAOK1, TBC1D1, TBC1D31, TBXA2R, TCF12, TCP10L, TCP10L3, TRAM2, UBE2C, UBQLN2, UBTD1, UCP3, UTP14A, VAPB, WASHC3, WFDC8, WSB1, ZWINT

Down-regulated or lower (300):
ABCA2 ABCF2 ABCF3 ABHD5 ADCK2 ADCY2 ADO ADRA1A AIMP2 AJAP1 AKAP1 AKAP10 ALAS1 ALDH3B1 ALDH8A1 ALDOB ALPL AMOT ANGEL1 ANK2 ANPEP ANXA11 AOPEP AP3D1 AP4E1
APEX1 ARHGAP35 ASB8 ATF7IP ATP2A3 ATP6V0A2 B4GALT7 B9D1 BABAM2 BACE2 BBX BCLAF1 BEGAIN BICD2 BIRC2 BLCAP BLNK BLOC1S1 BRINP3 BUB1 C1orf159 CA12 CACYBP CADM4 CALHM2
CALM1 CALM3 CALR CAPN2 CAPNS1 CAPRIN1 CASP2 CASQ2 CBLB CCDC144A CCDC25 CCDC93 CCL13 CCT8L2 CCZ1 CD247 CD27 CD28 CD74 CDC14B CDC25A CDK19 CEACAM5 CENPC CEP135
CEP43 CES2 CFAP410 CGREF1 CHD3 CHKA CHL1 CHRM5 CLEC5A CLEC7A CLTCL1 CLXN CNGB1 CNTNAP1 COL10A1 COL16A1 COL19A1 COL6A1 COL8A1 COPB2 COPS2 CORO2B CORT COX7C CPA2
CPSF1 CPSF7 CRB1 CRNN CRTC3 CRY2 CRYBB1 CSH1 CSNK2A1 CSPG4 CTBS CTNNA1 CUEDC1 CYB561 CYB5B CYB5R2 CYP1A1 CYP2A6 CYP2W1 DACH1 DBR1 DCK DCUN1D4 DDX3X DENR
DEXI DHRS2 DHRS7B DHX29 DHX9 DICER1 DIO3 DKC1 DLK2 DNMBP DNPH1 DOK4 DPT DRAM1 DRAP1 DRD1 DSP DYNC2LI1 EDA EDDM3B EID1 EIF1AX EIF3M EIF4A1 EIF5A
ELP5 EML3 EPAS1 EPHB6 EPN2 EPS8L1 EPS8L2 ERAL1 EVA1B EZR FAM114A2 FAM135A FAM222B FAM50A FBP2 FBXO11 FGA FH FIS1 FLAD1 FN1 FOXO4 FTSJ1 FUBP1 FYN
GADD45B GAPDH GEMIN8 GET1 GGA1 GJA8 GLOD4 GNG11 GPATCH8 GPR18 GPRASP1 GRID2 GRM1 GRN GSDME GSTM1 GTF2A2 GTF2H3 GYPA H2AZ2 H2BC8 HBQ1 HBS1L HCG4 HDLBP
HEBP1 HEPH HESX1 HFE HHEX HIF1A HIKESHI HLF HLTF HMGCS1 HMOX2 HNF4A HSD17B12 HSD17B6 HTRA1 ICA1 IGF2R IGFBP1 IL17RB ILRUN KDSR KIT KNG1 KNOP1 KPLCE
LINC00574 LRRC41 LYRM1 MACF1 MAPKAPK2 MAPKAPK5-AS1 ME2 MELK MNAT1 NDUFAF5 NOTCH1 NREP NUP133 NUS1P3 PACSIN3 PLS1 POLG2 POP4 PRB1 PRKACA PRR5 PSMC6 PSME1 PTGS1 PTK2B
PUF60 PVRIG PXN RADX RECK RFX5 RITA1 RNMT RRP8 RSRP1 SCAND1 SDHAF3 SGCB SLC2A6 SLC35F6 SLC5A6 SMARCA4 SNCA SNHG20 SPDL1 SPINK2 SSBP2 ST3GAL5 STIMATE SUGCT
TCAF1 THAP11 TJP1 TMED10 TMEM258 TMEM268 TOP2A TOR4A TP53BP1 TRIM2 TSEN2 UBE3B VCAN WDR83OS ZDHHC6 ZNF10 ZNF148 ZNF593 ZNF783 ZNF79 ZNHIT2 ZNHIT6 ZPBP ZSCAN12 ZYX
